Set: AA-58-FJ71_1uM
Species: Homo sapiens
Database: Harmonizome dataset NIBR DRUG-seq U2OS MoA Box Gene Expression Profiles
Description: Dose=1uM, Staurosporine, Signal transduction modulator;Protein Kinase C (PKC) Inhibitors targeting CAMK2B, CAMK2G, PRKACA, PRKACB, PRKACG, PRKCG, PRKCH, PRKCI, PRKCZ, MAPK7, MAPK12, CCNA1, MAPK15, MAPK6, MAPK4 (Novartis, 44259)
Link: https://pubchem.ncbi.nlm.nih.gov/compound/44259
Set type: drug perturbation
Association: gene-drug perturbation associations by differential expression of gene following drug perturbation
Measurement: gene expression by RNA-seq

Increased expression (230):
NR4A2 TCIM FTH1 ATF4 INSL4 MT2A CEBPB RPS4X EIF1 ID3 RHOB DUSP12 DMBT1 NR4A3 TM4SF1 GNG11 LAMA1 MT1E FOSB VGF RACK1 RPL3 RPS6 TPT1 EEF1B2
NUPR1 TSC22D3 MAFK RPL37 PMEPA1 RPL7A TMSB10 DNAJC12 PDE10A BEX2 AVPI1 HTRA1 RPL4 CCND2 RPS2 CCL20 KCNG1 SMOC1 SQSTM1 TRIB3 TIMP1 RPLP2 RPL9 PTPRN BMP6
GRAMD1B EIF3K PPP1R3C RPL32 KIFC3 JOSD1 RPL14 ASNS EIF3L RBBP8NL SMOX SERF2 SLC7A5 SARAF DDIT4 OLFM1 EEF1A1 NMRK1 RSL24D1 B3GAT1 RPL26 ITM2C ITPRIP ATP5MC2 TARDBP
ANTXR1 KLF2 SLC1A5 RPL12 COX7A2L OCIAD2 RPS3A LIMCH1 DHRS3 GPR155 CEBPG NAT16 RPL7 ABHD14B IGFBP7 PER2 MRPL21 SLC25A5 KCNH8 GLRX NQO1 RNASE1 NPC2 NOP53 MAML3
UBALD2 CYSTM1 RTRAF RPL19 MYO5B CHAC1 IL1A TYMS ARMC10 ZCRB1 ATP6V1G1 CSNK2B RAC2 GCNA PHC2 AZIN2 ATP11A VEGFB CCDC92 SLC7A11 SNED1 TCP10L PPP2R5C RPL31 PPP1R15A
KRT81 CEP170B TRIM8 TXNIP HERPUD1 CPAMD8 RPL13A CCT8 FOXM1 BTN3A3 WASF2 CHMP1B PLLP EEF1D NBEAL1 LRRC37B ZNF703 EMD TNXB TLE5 KIAA1191 KRT17 CSRP1 SRI HTATIP2
ZXDC OSTF1 IGFBP5 EIF3F AIMP2 B3GALT6 TSC22D1 CDK16 ITGA2 RPA3 FAM185A TTLL3 MEF2D ADM2 PRKAR1A BTG1 DBNDD1 RPL38 PYGO2 CD44 RPS13 ABL1 APLF MMP3 NDUFB4
B2M RPS8 NHSL2 ZNF496 FBXO17 MAD2L1BP RNFT2 PFDN5 RIMKLB BCL9L PAIP1 TGIF1 MYL12A PID1 KLF9 PNRC1 CD99 PNRC2 SLFN5 NACA ZNF275 NDUFC1 MT1X CXCL8 RPL23A
MGST1 BCL2L11 ZNF354A RNPEPL1 CLDN1 HSPA6 HMOX1 SMIM29 ATP5PD RPS24 SMAGP LSM3 RPSA TPMT COX6A1 PPP1R35 GPN1 CSTA KIF3B RNF10 BEX4 NCK2 LDOC1 EIF3M ITM2B
STIL CALCOCO1 DMTN TCEAL8 FAM241B

Decreased expression (929):
DHRS2, AP1M2, PDLIM1, ATP5MC1, PDXK, MRPL14, NDUFAF8, HNRNPD, CXCL14, SIVA1, MAGED1, BMP4, POLR2F, SDF2L1, MVP, RRM2, TPM1, CCT7, SF3B5, JPT1, HSPB1, SDHAF2, REXO2, MYEOV, SNRPA,
WDR4, CENPM, CALR, KRT75, PSMC3, CAMK1, PFDN1, LSM7, POP7, MCM3, GLS2, DEF8, CRYAB, MYL6, COL1A1, TUBB4B, C1orf198, CCDC167, ARL4C, MTHFD1, TIMP3, GSTM4, PCSK7, EIF4E2, MIEN1,
BOP1, NOP56, SMG9, SH3D19, POLR2L, DNAJA1, DTYMK, KRTAP2-3, LAYN, TMEM208, SRSF2, FRMD6, WDR46, C19orf81, PSMB6, CDK4, DCTPP1, DNAJC8, SRSF7, GADD45B, XPO1, NAA38, HSP90AB1, URGCP-MRPS24, POLA2,
CCNE1, TRAP1, NF2, EXT1, KRT10, EIF4A3, AHSA1, ATOX1, SLC25A19, KREMEN2, ANXA10, ATP6V0B, PRPF19, PTRHD1, TCEAL2, PMPCA, PSMB5, EXO5, PRDX1, CCDC85B, TPI1, CAV1, FHL2, ARVCF, CD2BP2,
DAGLB, SDC2, CTSC, MINDY4, LACTB, ROMO1, ZFYVE26, KLHDC4, ZFPL1, GINS2, ASB6, MRPS34, EXOSC2, CSE1L, PPIE, MYBBP1A, RPS14, MYDGF, CLDN4, SNRNP70, LOXL4, UQCC2, FIS1, TFDP1, CPA4,
POLR2H, FHOD1, TANK, KCNN4, DNAJC5, ZNF749, MYL2, STRA6, MCM4, TIMM8A, TWF2, TGFB2, VGLL4, IPO4, BOLA2B, EHD4, RAB34, AKAP8, FAM50A, NDUFS2, RRP36, NDUFA13, NHP2, MTLN, TUSC2,
APOBEC3B, PAF1, SHB, TUBA4A, EIF6, ANXA2, KLHDC3, MRPL46, TSPAN5, PKNOX1, GFER, HAPLN3, CD151, SERPINE1, RPL22L1, LAGE3, ITGAE, DHX37, QPRT, AMDHD2, DENR, ANAPC15, FANCA, TFRC, NTHL1,
RCOR3, MICOS10, SFXN5, XRCC6, NT5C2, COX14, DGKD, ANAPC11, BCAT2, HRCT1, STX4, FASTKD4, FES, KAT8, PRPF8, CAVIN1, MRPL41, ISOC2, INTS4, GALE, HUS1, CLPB, VTA1, NOLC1, POLD1,
SNRPB, PSMG3, SPC25, SLC25A10, SCO2, OLFML3, MRPS11, TENT5B, LFNG, CCL26, N4BP1, TMSB4X, PGAM4, ANKRD52, NAA50, CDC6, E2F1, MTA3, TSPO, BAIAP2, EDN2, RNF40, HSPBP1, BIK, KLK6,
ADAMTS12, HAPLN1, RAB7B, COMMD1, TTF1, ECHS1, EIF3B, NXT1, HSPA1A, SARDH, EIF3C, BIN3, NT5DC2, MCM7, CCDC9B, NTMT1, KCTD10, ANP32E, UACA, ALG1, KCTD14, IL31RA, MED6, NDUFA11, ATPAF2,
RTCB, TSTD1, MRTO4, PLK2, TIMM8B, DNMT1, SEC61A2, MAGEA4, COA1, AKIP1, NME1, TRIM27, UCP2, WNT6, TBL3, PELP1, PTCD3, THRB, EFTUD2, USP25, SERPINH1, ANAPC5, SAMM50, CLTA, UBC,
DGCR8, RASSF4, TAFA5, SMARCB1, CCDC12, ANO2, TBCD, NDUFA9, PCLO, GPATCH4, PAQR4, MRPL30, EEPD1, UQCC3, MAPK14, CALB2, EEF1A2, ITPA, MELK, MVB12A, CMTM3, AMPD2, LMNA, EIF1AD, GLYCTK,
TCF25, MTCH1, SNX8, LAMB3, EIF4E, FADD, CCNO, NMT1, GPRASP2, MRPL20, NUDC, PLXNB2, PGP, NAT10, TPST1, DNAJC9, TFIP11, RABL6, MICOS13, PDLIM4, TACO1, POLR2B, TSSC4, RPLP0, SCYL1,
RFT1, ZNF579, ZNHIT1, AURKC, MCM6, MAB21L4, RBM8A, NOL12, NIBAN2, PLAC8, CNN3, SZRD1, DDX56, HNRNPA2B1, SUPT6H, PDLIM2, GRWD1, RANBP3, DNPEP, NEFL, OST4, COMTD1, NSUN5, METTL1, ESYT1,
NARS2, MTURN, GGA2, MOGS, LMCD1, RIPOR1, PAICS, STRBP, GPM6A, NUBP2, VPS72, MAPK12, RNASEH2C, LMBR1, NME6, CKB, SPEG, MCRS1, SH3BP5, PCBP4, TMUB2, TRIP6, FTSJ3, SCRN2, COPS9,
AP2S1, P4HA2, MANF, PTCD1, SRSF3, UNC13D, KANK2, UQCR10, CCND1, ZNF593, CDC45, SNRPN, TIMM10, NAP1L4, TRABD, SERBP1, SNRPG, ILKAP, PTGES2, GMDS, CCDC28B, RBM19, FSTL3, TOMM22, GPC1,
MRPS21, RBP1, PES1, GSN, TEX264, TIAM2, ITGA5, UBB, SELENOM, RANGAP1, PSMD2, YDJC, RECQL4, RRP1B, RUVBL1, TRPC4AP, ZCCHC24, RIC8A, SHOC1, MATR3, GPANK1, S100PBP, CDC123, THY1, MAP3K7CL,
TTC1, HYAL2, RBM3, PSMD3, FDFT1, PLEKHG4B, RUFY1, EDARADD, PHLDB1, GNB1L, AGPAT2, CSTB, CENPX, SDK1, NREP, UTP18, HENMT1, PPP1R13L, PICK1, ACTR8, EIF3I, MUC12, STAT6, PCIF1, FGF1,
DTL, TELO2, PFKL, AK2, BCAR1, UTP11, STK11IP, MRPL57, SRPK1, MTUS1, CC2D2A, TNIP1, WNT11, SUPT5H, CDC42EP3, NFKB1, EBNA1BP2, RBBP6, AMPH, RPTOR, MTG1, ATP5F1A, NTPCR, CAPN2, LLPH,
STMN1, ETV4, GUK1, PPME1, DCTN3, GPX8, NUP62, ZNRD2, PCCB, HEXIM1, PPM1J, LDB2, HAT1, RUNX2, GEMIN7, POLE4, ELOB, NT5C3B, TIMM13, MTFR1L, CRYBG2, ADA, TBCB, DPCD, TRA2A,
EXOSC7, RPS5, TBC1D31, PSMC5, RBM10, HSD17B8, DHODH, AFMID, APLP1, PHPT1, RPS28, MMACHC, MMP9, TXNRD3, ALG8, GPN2, PFKP, MAN1B1, PTOV1, CMSS1, LAMTOR4, AP2A1, PGK1, TMEM45A, PDHB,
CLU, C19orf53, SERTAD1, ENO1, PAFAH1B3, CCT2, RBFOX2, PPP6R2, RAB11FIP1, HOXA11, STAT3, STRADA, COX8A, HIGD1A, C1orf53, RIPOR2, MRPL58, SPHK1, MN1, STOML2, TAF4, THOP1, RECQL5, BABAM2, FOXS1,
HDLBP, IKBKE, VPS28, DCTN2, FRMD5, GTPBP3, RAB27A, CA12, SUMO2, MXRA8, DDB1, DPYSL3, CACFD1, OBSL1, NASP, TRIM25, PSMD8, DCBLD1, MRPL38, SLC44A2, SNU13, SPG7, SNW1, PIH1D1, RAB15,
JTB, SNRNP25, LAMTOR5, SYT12, NDUFB9, NUSAP1, LIN7B, WNT5B, SYTL3, SCFD2, MED16, ORMDL3, METAP1, TNNI3, DOCK5, TCEAL6, TMEM11, ARSI, RASAL2, FASN, OPA3, ELMO3, COMMD4, TUBGCP4, PARP2,
TIMM23, DHX30, FLNC, RPL37A, FOXP1, TALDO1, DPP3, IMP4, IL7R, UQCRC1, NANS, SLBP, ARHGEF19, UBL5, AKAP1, RUNX1, HSPA8, ILF2, POLR2J3, UBA2, NUP214, RAB43, ALDH1B1, SRSF5, CZIB,
RAD54L, HMGCS1, MRPS7, CTSH, HNRNPDL, MAGEA3, RANBP17, HSD17B7, ORC3, LANCL2, MIGA2, GET4, KIF5B, DOHH, COMMD5, ZNF7, KRT15, FUS, PNKP, CREB3L1, EDC3, PLSCR3, CBX2, AP1G2, BANP,
INHBA, RNASEH1, PKMYT1, UBE2Z, RAB3B, TOMM5, SF3B6, LIMD1, MRPL49, MRPL52, JMJD4, ILDR2, TOR1AIP1, NPM3, HDAC5, PHAX, TLN2, TCF7L2, FASTKD5, PTRH1, NAGK, FUCA2, NMT2, AFG3L2, SNX5,
GAMT, DYSF, GFM2, DAAM2, ETS1, PYDC1, NDUFS7, SNRNP35, METTL22, METRNL, TCFL5, PGCKA1, DHCR7, TNNT2, MGMT, ABAT, ELOVL1, SHQ1, TRPM2, ARMH4, ALKBH4, CROT, RMND5B, CCDC3, FARSA,
SIL1, GRPEL1, HDGFL2, BRCA1, FBL, CGB8, RRP12, CISD3, SPTB, RNF138, DCAF13, TSPAN31, SRMS, MESD, HAUS8, TNRC6B, COLGALT1, RELL2, GSDMD, TRAPPC1, TRAIP, IBA57, LGALS1, ATP5MF, CNN1,
IPO11, PFKM, MRPS25, HMOX2, GCDH, ACCS, CIAO1, BYSL, GDPD5, MCM5, ADD1, TAGLN, DDRGK1, KDM1A, PMF1-BGLAP, MRPL48, ARHGEF40, BOK, USP35, PHLDA2, KTN1, STARD3, SEMA7A, EPHA2, LRP12,
TRNAU1AP, TANGO2, ARRB1, MOV10, PLCD1, LOC112694756, E4F1, HDAC8, XRN2, ERI3, TMEM238, VPS16, CCDC80, COA3, ZNF283, IPO13, MRPL16, VASN, SNRPA1, SWSAP1, LRRC59, COTL1, AGPAT4, PUF60, PINX1,
WFS1, LRPAP1, PCM1, DOK1, USP13, NUDT15, CD70, DSE, PRKCA, TBCC, NEDD8, EIF2S1, IDH3B, MYH9, ERCC2, SELENOH, SHISA9, PDZD2, USP5, PI4KA, CHCHD5, TPM2, NPPB, ZFHX4, FOXO6,
SEC61A1, UQCR11, AAMP, FBXO44, COX7A2, AP3S2, NCF2, NTM, SH2B2, DMAC2L, GSG1, PLCB3, TMEM132A, EXOC3, SRSF1, GPNMB, ZNF207, MRPS18C, ARHGEF26, EPHB3, DENND5A, RUVBL2, MEX3A, TRABD2B, POLR3H,
DNAAF5, TCP11L1, DDAH2, RPL18, AOX1, SUN3, PRELID1, GP6, ARMC8, MBD1, RBMXL1, PCOLCE2, ZNF627, BRD1, CCDC74B, CD82, ALAS1, LCMT1, AP5B1, HSDL2, NVL, SLC39A10, UBE2J2, TGM2, HLA-F,
PCOLCE, LUZP1, DEPP1, RBFA, TOMM34, CCT3, P3H1, CCDC71, ARID5A, RRP7A, BMS1, G6PC3, ATP5PF, DCXR, IRGQ, STAB1, THUMPD3, TMEM242, BMPR1A, TRAPPC3, GTF3C3, YME1L1, DUS2, DNAJB12, NDUFB7,
PSME3, VCP, FOCAD, U2SURP, MGST3, FOXD1, FSTL1, P2RX4, MSRB1, CCDC107, CARD10, SPATC1L, DYNLL1, FJX1, DHCR24, USP39, ACTR1A, PCBD2, PLAUR, TRIM28, PALM3, BLM, PLCG1, ASMTL, PCYT2,
EAPP, ABCF1, CORT, C5orf24, HAGHL, DHX38, SYNGR3, THAP7, WDR48, PIGU, SLC22A17, RBM6, WDR12, TAF11, PDGFA, HBP1, RPRD2, MINK1, ITGA7, CCDC24, SMC1A, HERC6, HSPE1, TUBG1, MDK,
GAS6, GPX1, ELOVL6, SERTAD2
